Gnmt KO mouse GSE45701 sample 1496
Mus musculus, Enrichr library Gene Perturbations from GEO

Study: GSE45701
Set type: genes differentially expressed after knockdown, knockout, mutation or overexpression of the named gene
Resource: http://www.ncbi.nlm.nih.gov/geo/

Up-regulated or higher (124):
Rufy3, Fxr2, C030034I22Rik, Tbx1, Fbxo2, Pou3f1, Ciart, Igsf9, Zfp784, Gnptg, FUT10, E330027M22Rik, Fgfr1op2, Uba6, Dusp8, Mapk8ip3, Tnnc1, Mak16, Slc15a2, 2900060B14Rik, Hcn1, 4933411G06Rik, Rn18s, Chn2, Syn3,
A230065C20Rik, Cyp4f14, Prr7, Yipf4, Ddr1, Spock3, Thap4, Ndufb10, Stbd1, Pglyrp1, Sema6c, Bdh1, Cib3, Cirbp, Haspin, Dcp1b, Arvcf, Rgs5, Ttyh1, Nherf1, Aspa, Slc68a1, Itgae, Tm7sf3, Agpat5,
Zfp943, Gng13, Slc20a2, Ovgp1, Serpine2, Nrxn3, Ppp1r1b, Afap1l2, Klk1b22, Prmt1, Zfp52, Fads6, Cd99, Zfp94, Faah, Slitrk1, F830005D05Rik, Tns3, Crabp1, Dock10, Farsa, Cops8, Mmd2, Dctn1, Jakmip2,
Pias4, Ptprt, Smim48, Nfkbib, Cmss1, Nr1d1, Celsr2, Cdsn, Shh, Gfap, Slc9a3, Adam23, Matn4, 3110021A11Rik, Pcdh9, Gpr85, Clcn7, Adat2, Insyn2b, Gpr137b-ps, Rida, Sec14l2, Dpysl5, Crygn, Kcnk13,
Kdelr3, Tnnt1, Dbp, BC021891, C030027H14Rik, Zfp160, Foxq1, Rab6b, Wars2, Ube2i, Ncmap, Pot1b, Klc4, Tgfbr3l, Erdr1x, Dusp26, Malt1, 4933427D14Rik, Spire2, Tmco5a, Adgrf5, Cntn1, Caskin1, Luzp2

Down-regulated or lower (475):
1110002E22Rik, 2010003K11Rik, 2610016A17Rik, Abcb4, Acaa1b, Acaa2, Acacb, Acadl, Acadm, Acadvl, Ackr2, Acly, Aco2, Acot11, Acsl1, Acsl5, Acsm3, Acta2, Actc1, Actg2, Actn2, Actn3, Acvr1c, Adgrd1, Adh1,
Adig, Adipoq, Adissp, Adra1a, Adrb3, Adss1, Agpat2, AI607873, Aifm2, Ak2, Akap19, Alas2, Aldh1a7, Aldh4a1, Alox5ap, Alpk3, Ampd1, Amy1, Amy2a5, Angptl8, Ankrd2, Ankrd23, Aoc3, Aplnr, Apmap,
Apoc1, Apoc3, Aqp1, Aqp7, Arl4a, Armh4, Arv1, Asb2, Aspg, Atg9b, Atp5pb, B3gnt3, Bcat2, Bckdha, Bmp4, Bola3, Bricd5, C1qb, C1qc, Ca3, Ca5b, Cables1, Cacng1, Cbr2, Ccdc80,
Ccl8, Ccn5, Cd1d1, Cd209f, Cd274, Cd300lg, Cdkn2c, Cdo1, Cebpb, Ces1d, Ces1f, Cfd, Chchd10, Chil3, Chpt1, Cib2, Cidea, Cidec, Cish, Ckmt2, Clasrp, Clec10a, Clec2d, Clstn3, Cluh,
Cmbl, Coq10a, Coq6, Coq9, Cox5a, Cox6b1, Cox7a1, Cox8b, Coxfa4, Cpq, Cpt1b, Cpt2, Crat, Cs, Scp2, Cxcl13, Cxcl9, Cyc1, Cyp2e1, Cyp2f2, Cyp4b1-ps2, Ddo, Dgat1, Dgat2, Dhrs7,
Dhrs7b, Dlk1, Dmkn, Dnaaf10, Dnajc15, Dpp4, Dpt, Dram1, Dusp1, Dusp4, E2f2, Ear3, Ear4, Eci1, Egr1, Eif4ebp1, Eln, Elovl3, Emilin2, Enc1, Eno1, Eno1b, Eno3, Ephx2, Esm1,
Etfa, Etfb, Etfdh, F13a1, Fabp3, Fah, Fasn, Fblim1, Fbp2, Fbxo46, Fcer1g, Fcgr3, Fcna, Ffar3, Ffar4, Fgd2, Fgf10, Fh1, Flywch1, Fmo1, Fn1, Folr2, Fpr2, Fsd2, Fstl1,
G0s2, G6pdx, Gadd45g, Gata6, Gdf10, Gja5, Glb1l2, Glo1, Gm10032, Gmpr, Gnmt, Gpat3, Gpd1, Gpihbp1, Gpr160, Gpx3, Grm4, Gsta3, Gsto1, Gstz1, Gvin1, H19, H2-D1, H2-K1, H2-Q6,
H2-T13, H2-T5, H4c1, H4c6, H4c9, Hacd1, Hadhb, Hba-a1, Hbb-bs, Hbb-bt, Hcar1, Hcar2, Hdhd3, Hebp1, Hibadh, Hoxa5, Hp, Hrc, Hsd11b1, Hspa9, Hspb6, Hspb8, Htatip2, Id1, Idh3a,
Idh3g, Ifi27, Ifi27l2a, Igf1, Igf2, Igfn1, Il1r2, Immp2l, Impdh1, Inmt, Irf4, Itga11, Itgb1bp2, Itih4, Itpka, Jph1, Jph2, Kbtbd13, Kcnb1, Kcnc4, Kcnk3, Mpp1, Kit, Klb, Klhl42,
Krtdap, Ky, Ldha, Lep, Letmd1, Lgals3bp, Lgals4, Lipe, Lmod3, Lncbate10, Loxl1, Lpin1, Lpl, Lrg1, Lrrc39, Ltc4s, Ly6a, Lyplal1, Lyz1, Lyz2, Man2b1, Maob, Mb, Mcrip2, Mdh1,
Mfap4, Mgl2, Mgmt, Mgp, Mgst1, Mgst2, Mknk2, Mlxipl, Mmd, Mmp3, Mmp9, Mpeg1, Mrap, Mrc1, Mrps12, Mrps27, Ms4a6d, Msrb2, mt-Atp6, mt-Nd4l, mt-Nd5, Mtdh, Mup6, Myadml2, Mybpc1,
Myh11, Myh4, Myl1, Myl3, Mylk2, Mylpf, Myo18b, Myo5b, Myom1, Myom2, Myoz1, Myoz3, Ndufa1, Ndufa10, Ndufab1, Ndufb3, Ndufb4, Ndufb5, Ndufb6, Ndufb9, Ndufs2, Ndufs3, Nnmt, Noazfp, Noct,
Ear2, Nrg4, Nrp1, Nudt6, Oas2, Ogdh, Olig1, Or5m5, Orm1, Ormdl3, Osr2, P2rx5, Pank1, Paqr9, Parm1, Pcdh12, Pcolce2, Pcx, Pdha1, Pdhb, Pdk4, Pdlim1, Pdlim3, Perm1, Pex11a,
Pfkl, Pgbd5, Pgm2, Phkg1, Pi16, Pisd-ps1, Pisd-ps3, Plac8, Plau, Plin1, Plin2, Plin4, Plin5, Plvap, Pmp2, Pnpla2, Pnpla3, Polr1g, Rbp7, Pon1, Pon3, Popdc2, Popdc3, Ppa1, Pparg,
Ppargc1b, Ppp1r14a, Ppp1r1a, Ppp1r27, Ppp1r3b, Ppp1r3c, Ppp1r3d, Ppp2r1b, Prdx2, Prdx3, Prkar2b, Psmd8, Ptgr2, Pxmp2, Pygl, Pygm, Rbfox1, Rbm47, Rbpms2, Retnla, Retsat, Rgs7, Rorc, Rps3a1, Ryr1,
S100a1, S100a8, S100a9, Scd1, Sdhd, Selp, Sema4a, Sema5a, Sephs2, Serpina3c, Sfrp1, Sfrp2, Sfxn1, Sgca, Shmt1, Six1, Slc1a3, Slc22a1, Slc24a3, Slc25a20, Slc27a2, Slc2a4, Slc40a1, Slc4a1, Slc7a10,
Smpd3, Sod2, Sorl1, Srl, St3gal1, Suclg1, Svep1, Tcf15, Tek, Tenm4, Them4, Them5, Thrsp, Timp4, Tmem120b, Tmem14c, Tmem182, Tmem200b, Tmem45b, Tmem74, Tmem79, Tmod4, Tnnc2, Tnni2, Tnnt3,
Tpbgl, Tpm2, Tpmt, Tpsab1, Trem2, Trf, Trim72, Tspan12, Tspo, Tst, Tubb6, Uap1, Ucp1, Unc45b, Uqcrc1, Uqcrc2, Vegfa, Wdfy1, Wdr83os, Wfdc17, Xirp2, Xlr4a, Yipf7, Zfp235, Zfp93
